Organism: Homo sapiens
Source: Enrichr library L1000 Kinase and GPCR Perturbations
Set type: genes differentially expressed after knockdown, knockout, mutation or overexpression of the named gene
Resource: https://clue.io/

Up-regulated or higher (300):
ACOT11 ACSBG1 ACTN3 ADGRD2 ADTRP AGFG2 AIPL1 AKAP5 ALOXE3 ALPG ALX3 AMELY AMOT APOL5 ARHGAP26 ARHGEF1 ARL4D ATG10 ATG4B ATP5F1B ATXN3L B3GALT5 BRD7P3 BRINP2 BTRC
C13ORF41 C14ORF56 C2orf72 CA5A CACNG5 CADM4 CAPN11 CARD14 CBX8 CCDC71 CCDC9 CCIN CDX4 CEACAM21 CELF1 CELF3 CHRNE CIB2 CNPY4 CNTNAP3B CPEB3 CRYBG2 CSNK1E CUL3 CYP19A1
DCAF1 DCAF4 DCLK2 DIAPH2-AS1 DLG4 DNAI4 DOCK9 DPEP2 ELAVL3 EPB41L4A EPN3 F11 FAM76A FBXW10B FFAR3 FLJ11292 FLJ11710 FLJ20712 FMO6P FOXH1 FOXN3-AS2 GABRQ GCNT4 GK2 GNAT1
GNAT2 GOLGA6A GON4L GPATCH4 GPC1 GPR135 GPR31 GRIN1 GRIN2B GUCY2F H2AC15 H2BC13 H2BC15 H4C5 HCG9 HCN4 HGC6.3 HIF1AN HNRNPA2B1 HRH4 HTR1A HTR6 HYDIN IFNA10 IFNA16
IFNA21 IFNA7 IFNW1 IKZF2 IL17A IL21 INE1 INF2 ITGAM KAT2A KCNC2 KCNC4 KCNK7 KIAA0509 KIAA1654 KIF13B KIR3DS1 KLF17P1 KLHL4 KPLCE KRT32 KRT83 KRTAP2-4 KRTAP5-9 L3MBTL1
LAMB4 LATS1 LCOR LDB3 LFNG LINC00474 LINC00574 LINC02249 LOC100131532 LOC100288594 LOC100507164 LOC399904 LOC441601 LOC729164 LRCH1 LTB4R2 LYZL6 LZTS1 MAGEB4 MAML3 MAPRE2 MARS1 MASP2 MEGF9 MEP1B
MOGAT2 MUSK MYCNOS MYF5 MYO3A MYO5A MYOG MYOZ3 N4BP2L2-IT2 NCR1 NDUFAF5 NEK1 NEK11 NEU2 NEU3 NFATC4 NPFFR1 NPHS1 NUDT7 NUP214 NYX OBP2A OPRD1 OR11A1 OR12D2
OR1F2P OR2J2 OR3A1 OR7A10 OR7E24 OSGIN1 OTUD4 OXCT2 PACC1 PAOX PDIA2 PDLIM7 PGK2 PKD2L2 PKDREJ PLAAT2 PLCH2 PMFBP1 POLR2A POMT2 PPARD PPIP5K1 PRKACG PRO2964 PRR14L
PRX PSG1 PSG11 PVT1 RASSF7 RBM6 RBMXL2 RCE1 RGS6 RGSL1 RNF121 RNF17 RNF185 RPIA RPL18 RPL7 RPS14 RPS20 RPS2P45 RPS3A RPS6KA6 S1PR2 SAA3P SCN10A SECISBP2L
SEMA3F SH2D3A SLC19A4P SLC22A14 SLC25A30 SLC2A4 SLC38A12 SLC45A2 SLC49A3 SLC4A5 SLC68A1 SLC6A7 SLC9A5 SMIM2 SMNDC1 SP100 SP3P SPIN2A SPTBN4 SPTBN5 SPTLC3 SSTR3 SSUH2 SYNGR4 SYT12
TACR1 TAF1 TAS2R3 TAS2R4 TAS2R9 TBX4 TCAP TCL6 TEX11 TEX13A TEX41 TMEM59L TMEM63A TMEM74B TNFRSF13B TP53AIP1 TPT1P8 TRBC2 TRHR TRIM46 TRIM62 TRIO TRPM1 TRPV5 TSSK2
TTC38 TUBB7P UBR2 UBR4 UCP1 URB1 USP29 USP48 VWA7 WDR44 WNT8B WRNIP1 WSCD2 XKR8 XYLT2 ZBP1 ZBTB40 ZIC4 ZNF134 ZNF154 ZNF208 ZNF287 ZNF460 ZNF613 ZSWIM8

Down-regulated or lower (300):
ZNF592 POU1F1 SIRT4 UBC FLT4 ADAM18 ATP8B3 NPHP1 GNPDA1 KIF25 PART1 TEX12 OPRL1 CRKL SRY PCDHB8 OGFOD2 FCGR1A ELP1 RAB40A ACOXL ARCN1 LOC729799 MOS RITA1
MAGOH RGR DNASE2B TRMO PTTG2 USP53 KIF20A FAM86C1P KMT2D MBD2 CDH8 PLA2G2F ZNF41 SLC25A42 KCNQ3 PPIAL4A C10orf95 DLX4 TLX1 ACSM1 TBR1 ID2B HCRTR1 PPP4R3B FAM114A2
GALK2 ZNF550 RS1 SMPDL3B HMGB1 LBX1 PURG SOX30 ZNF407 DMC1 SLC5A12 IMPG1 MMP16 MYH13 LINC00588 GAD2 KATNB1 PGRMC1 CRYGC OPRM1 C22orf31 TSEN34 WNT6 CHRNA4 SPINT3
FOXD3 NUS1P3 RBMY2FP TRIM23 SH3BP2 RFXAP ZNF214 DLGAP1 UTS2 PREX2 FGF18 PPEF2 RPL24 YIPF2 ARFGEF2 MTHFR NAG18 MC2R RAD23B MAGEC3 H4C13 CACNA1I MAG IMPG2 CBFB
SSTR1 SLC35B1 MPHOSPH9 LPAL2 SCAND2P CMA1 FGF8 KLK15 TLL1 DHFR AANAT MRGBP TEF ZNF250 GUCA1B ADAM3A CLDN16 ZFR2 POU4F3 ARHGEF26 SMAD6 DLGAP2 ABCC8 AKAP8 PTGER3
GTPBP10 POLR2I EFCAB11 MLNR ASIC2 SVEP1 AMBN ATP2B3 ZDHHC6 KLHL27 RPL3 TLL2 RPS2 TM2D1 TNP2 ZBTB33 RXFP3 PEX3 TAAR5 HOXB8 BNIP1 APBA3 SLC8A1 LRIT1 FN3K
HTR1E NSD2 ZNF282 SPMAP2 LOC1720 AGBL3 SDF2 PSMD8 LOC100287483 ZNF80 F2RL2 GNAT3 TMEM209 PBOV1 LRRC41 HEATR1 IVD BAG4 ASCL2 INPP4A TMEM131L ADAMTS20 CCAR2 TSSK1B BPNT1
ADCY10 TDRKH PCBP3 SCN8A SPATA31F2P DDX51 PAPOLB PPP2R5A ZNF778 SOX1 CBARP DAO TAF6L LY6G6E SPX SNTG2 LOC100130331 CSPG5 LIMD1 LLGL1 KIR3DX1 IQCB1 TAS2R10 FAF1 TEK
VIPR2 TIGD6 RFC1 CNGB3 NPM1 RPS6 THG1L TAF7L PRLR OR7E87P PPARA ZNF79 MTNAP1 SLC2A11 CROCCP3 RHEB MERTK MBOAT7 ELOA2 IGHV5-78 PYGO1 RXRB SYPL1 KLHL22 TAS2R7
RORB NKX6-1 PCDHA2 LOC57399 GPR85 TMPO MAGEB3 PRDM5 NOVA2 RNF14 GARNL3 JRK PDS5A TSPY1 TRMT11 TBCE ACTG1 SHMT1 GDNF SHH HTR7 HNRNPA3P1 ITFG2 GSTT4 MFAP3
MTFR1 SGCD KCNC3 BRF2 SLC8B1 ZNF493 ANKRD36BP2 ODZ3 RAB2A AHI1 MRPS14 HSD17B10 TBC1D22B ANO2 XYLB NR2F6 ANAPC13 BEST2 HOXD13 ELP5 OAZ1 QTRT1 TINF2 ADCYAP1 FOXRED2
SCLY C19orf53 MVK KCNAB3 ALDOA SLC18A1 MCF2L2 SOX14 CDH20 GBX2 HR44 OAZ2 PURA YWHAE DENR RBBP9 TRPC5 OPN1SW UBE2D4 DRG2 POLR2C TUBGCP5 BARX1 SHC3 HIRIP3

Gene list: TAOK3 knockdown 96h PC3
